MCF7 AZACITIDINE 10UM 24H
Homo sapiens, Enrichr library Sciplex Drug Perturbation Signatures 2025

Set type: genes differentially expressed after treatment with a drug or compound
Resource: https://jaspar.elixir.no/

Up-regulated or higher (497):
AAK1, ABHD12, ABL2, ACAP2, ACBD6, ACER2, ACTN4, ACYP2, ADAM17, ADCY9, ADNP, ADRM1, AEBP2, AFF4, AHCYL2, AK3, AKAP1, AKAP9, ANKRD13C, ANKRD13D, AP1G1, AP1S3, APPBP2, APRT, ARFGEF2,
ARFGEF3, ARID2, ARSD, ASAP1, ASS1, ATG9A, ATP2C1, ATP5F1B, ATP9A, ATXN2, ATXN7, AUTS2, AVL9, AZIN1, BASP1, BAZ1A, BCAS3, BCAS4, BCLAF1, BIRC6, BRD4, BRWD1, CAB39, CAMSAP2, CAND1,
CAPZA1, CCDC142, CCNI, CCT5, CCT7, CCZ1B, CD151, CDC42BPB, CDKAL1, CELF1, CELSR2, CENPB, CEP192, CEP350, CEP89, CHD4, CHD8, CHLSN, CHPF, CLDN3, CLDN4, CLDN7, CLOCK, CLPTM1, CLSTN1,
CLTC, CMYA5, CNNM2, CNOT10, COBLL1, COG8, COPE, CORO1B, CPA6, CPLANE1, CREBBP, CRK, CRTC3, CSDE1, CSE1L, CTBP2, CTCF, CTNND2, CTSB, CUL3, CUX1, DCAF11, DCDC2, DCP1A, DDRGK1,
DDX49, DECR1, DENND1A, DENND4A, DHTKD1, DIAPH1, DIP2A, DIP2B, DMXL2, DNAJB14, DNAJC5, DNMT1, DTNA, ECPAS, EEF1A2, EFR3B, EIF3A, EIF3B, EIF3I, EIF4G1, EIF6, EP300, EPB41L5, EPC1, EPS8L2,
ERBB2, ERN1, ERRFI1, EVL, FAM13B, FAR1, FBRSL1, FBXL20, FBXW11, FBXW5, FKBP4, FOXO3, FTSJ3, FUBP3, FUT8, FXYD3, GAB2, GALNT11, GCH1, GLG1, GNAS, GNB1, GOLGA2, GPR137, GPRC5A,
GRB2, GREB1, GRINA, GSE1, GSK3B, GSPT1, GTF2F2, GTPBP4, H2AC6, H3-3B, HCFC1, HDGF, HECTD1, HLA-E, HOMER1, HOOK2, HPCAL1, HSP90AA1, HSPA4, HSPB1, HSPD1, HSPH1, IMMT, INO80, INO80D,
INTS6, INTS8, INVS, IRAK1, IRS1, ITGB5, JARID2, JMJD1C, JPT2, JUP, KARS1, KCMF1, KDM5B, KIF16B, KMT2A, KMT2C, KMT5B, KPNA1, KPNB1, KRT18, KRT19, KRT8, KTN1, LARGE1, LARP1,
LARP4B, LGALS3, LLGL2, LMBR1, LMX1B, LPCAT3, LPP, LRCH3, LRP10, LRPPRC, LRRC41, LRRC58, LTAP1, LUC7L, LURAP1L, MACROD2, MAP2K1, MAP3K11, MAP3K3, MAP4K3, MAP7, MARK2, MARK4, MAST4, MAVS,
MB21D2, MBTD1, MBTPS1, MED12, MED13, MEF2A, MIB1, MKI67, MLLT10, MLPH, MPRIP, MRPL13, MRPS27, MTDH, MTMR3, MUC16, MXD4, MYBL2, MYH9, MYL6, MYO1E, MYO5A, MYO9B, MYOF, N4BP2L2,
N4BP3, NAV1, NCOA6, NDUFAF6, NDUFS8, NECAB1, NEDD4, NELFCD, NEMF, NFAT5, NFATC2IP, NHERF1, NIN, NIPA1, NIPBL, NOL10, NOS1AP, NPEPPS, NPLOC4, NQO1, NR6A1, NRCAM, NSD1, NSMCE2, NUFIP2,
NUMB, OCLN, PA2G4, PACS1, PAN3, PAXBP1, PCBD2, PCSK6, PDCD4, PDE8A, PFDN4, PGLS, PHACTR2, PHYKPL, PLCB1, PLCG1, PLEKHB2, PLXND1, POGZ, POLR1A, POMT1, PPDPF, PPM1D, PPM1G, PPP1R7,
PPP2R5E, PRCC, PREX1, PRKAR2A, PRKRIP1, PRPF3, PRPF40A, PRRC2C, PSD3, PSEN1, PSMA3, PSMB1, PSMC2, PSMC5, PSMD1, PSMD6, PSME4, PSPC1, PTBP3, PTGES2, PTPN12, PTPRA, PTPRF, PTPRK, PUM1,
RAB10, RAB33B, RAB3GAP1, RAB7A, RAD54L2, RALGAPA1, RALGPS1, RAN, RANBP2, RBM10, RBM33, RBM47, RERE, RET, REV3L, RFX7, RHOD, RHPN2, RILPL1, RNF149, RNF167, RNF181, RNF40, RO60, RPL12,
RPL13A, RPL15, RPL18A, RPL19, RPL23A, RPL27A, RPL28, RPL29, RPL30, RPL31, RPL37, RPL37A, RPL38, RPL4, RPL7A, RPL8, RPLP0, RPLP1, RPS12, RPS16, RPS17, RPS18, RPS2, RPS23, RPS29,
RPS3, RPS5, RPS6KB1, RPS7, RPS9, RSF1, SAMD12, SAMD8, SAP30BP, SBNO1, SEC31A, SEC61A2, SERBP1, SERINC5, SETD2, SF3B2, SGMS1, SIK3, SKIC3, SLC25A1, SLC35B1, SLC35H1, SLC3A2, SLC44A2, SLC52A2,
SLK, SMG1, SNTB2, SNX13, SNX27, SON, SPINT1, SPPL2A, SPTBN1, SQSTM1, SREBF1, SRGAP1, SRMS, SRP72, SRRM2, ST14, STARD10, STAU1, STUB1, STX12, STXBP4, SUGP2, SYNGAP1, SYNGR2, SYTL2,
TAB2, TACC1, TAF7, TAOK3, TASOR2, TATDN1, TBC1D9, TBC1D9B, TBL1XR1, TCF12, TENT2, TENT4A, TET3, TFF1, TGOLN2, TIMP3, TKT, TM7SF3, TM9SF3, TMEM150C, TOM1L2, TPM4, TRAF3, TRAM1, TRIM33,
TRIM37, TRIO, TRIP11, TRIP12, TRPC4AP, TSC22D2, TUBD1, UBA52, UBC, UBE2D2, UBE2G1, UBE2M, UBE2R2, UBR4, UBR5, UBXN4, UGCG, UPF1, USP15, USP32, USP34, VCP, VMP1, WAC, WDR37,
WDR59, WWP1, XBP1, XPO1, XPO5, XRN1, XRN2, YIPF4, YTHDF3, YY1, ZBTB40, ZC3H13, ZCCHC14, ZFAND3, ZFHX3, ZFR, ZHX2, ZKSCAN1, ZNF277, ZNF609, ZSCAN5A, ZYX

Down-regulated or lower (498):
ABAT, ABCA12, ABCC3, ACACA, ACADVL, ACLY, ACSS3, ADAMTS19, ADCY1, AGAP1, AGR2, AGR3, AHNAK, AIG1, AK1, AK8, ANKRD26, ANKS1B, AP1M2, AP2S1, APBB2, APLP2, APOLD1, APP, ARB2A,
AREG, ARFGEF1, ARHGAP12, ARHGAP5, ARID1A, ARID4A, ARID5B, ARL15, ARL3, ARPC5, ARRB1, ARSG, ASF1B, ASH1L, ASPM, ATAD2, ATP1A4, ATP1B1, ATP6V0A1, ATRNL1, ATXN1, BCAS1, BCL2, BEX3, BICDL1,
BMP7, BMPR2, BRCA1, BRCC3, BRIP1, CA2, CACNA1C, CADM1, CADPS2, CALM1, CALR, CAMK1D, CAMKMT, CBFA2T3, CBX3, CBX5, CCDC170, CCND1, CCNF, CCNY, CCSER1, CD24, CD63, CDC42BPA, CDCA4,
CDK4, CDV3, CEMIP2, CENPE, CENPP, CEP95, CERCAM, CHD7, CIP2A, CLASP2, CLIC4, CLSTN2, CLU, CNKSR3, COA7, COL18A1, COL5A1, CORO1C, COX6C, CPEB3, CST3, CTNNA3, CTSD, CYP24A1, CYRIB,
DEK, DEPTOR, DHDDS, DIAPH2, DIDO1, DIP2C, DLG5, DNAAF9, DNM2, DNMBP, DOCK5, DRC8, DROSHA, DSCAM, DST, DYNC2H1, DZIP3, ECD, EEF2, EIF2AK2, ELF2, ELOB, ELOVL2, ELP2, EMP2,
ENO1, ENSA, EPCAM, EPHA4, EPHA6, ERBB4, ESR1, ESRP1, EXOC4, FAM120AOS, FAM120B, FAM193A, FANCC, FASN, FAXDC2, FBP1, FDPS, FGF12, FIGN, FLNA, FLOT1, FMN1, FREM2, FRYL, GAN,
GAPDH, GARNL3, GATA3, GFRA1, GIPC1, GLB1, GLCCI1, GNA14, GNAQ, GOLGB1, GPHN, GPR137C, GRHL2, GSTK1, GTF2IRD1, H2AZ1, HDAC8, HDLBP, HECW2, HIP1, HNRNPA2B1, HNRNPA3, HNRNPF, HNRNPK, HOMER2,
HP1BP3, HRNR, HS6ST3, HSP90B1, HSPA5, IDH2, IDI1, IER3, IFI27, IFI6, IGF1R, IGFBP5, IGSF1, INPP4B, IQGAP1, IRX3, ITGAV, ITGB1, ITGB4, ITPR2, ITPRID2, JAK2, KANTR, KAT6B, KAZN,
KCNK1, KCTD3, KIAA1217, KIAA1958, KIF14, KIF20B, KIF4A, KRABD5, KSR2, KYNU, LAPTM4B, LARP1B, LDLR, LDLRAD4, LGALS3BP, LITAF, LMAN2, LMNA, LMNB2, LOC112694756, LRBA, LRCH1, LRIF1, LRIG1, LRP1B,
LTBP1, LY6E, MACROD1, MAGED2, MAGI3, MALRD1, MAML3, MAN2A1, MAP3K2, MAP3K20, MAP4, MAP4K5, MAPK9, MAPKAP1, MAPT, MARCHF1, MBD5, MECOM, MECP2, MED13L, MEIS2, MGAT5, MGP, MIS18BP1, MKLN1,
MLXIP, MPP2, MPZ, MTA3, MTSS1, MUC1, MYB, MYO5C, MYO6, MYO9A, NAALADL2, NALF1, NAV2, NAV3, NCAM2, NDUFAF2, NEBL, NEDD4L, NEO1, NF1, NFIB, NHSL1, NPEPL1, NPNT, NR2F2,
NRIP1, NUCKS1, NXNL2, ODF2, OSBPL10, P4HB, PAICS, PARD3, PARD3B, PARD6B, PARN, PATJ, PBRM1, PBX3, PCCA, PCNT, PDE6D, PDIA3, PDIA4, PDIA6, PDPK1, PDXK, PEAK1, PFKP, PFN1,
PGK1, PHF14, PIGL, PIK3R1, PIP4K2A, PJA2, PKM, PKP4, PLEKHA6, PLK2, PLOD2, PLXDC2, PMEPA1, POC5, PODXL, POLK, PPIB, PPIL2, PPP1R13B, PPP1R1C, PPP2R5C, PPP3CA, PRDM2, PRICKLE2, PRKAG2,
PRKCE, PRKDC, PRLR, PRR11, PSME1, PTGES3, PTPN1, PTPRE, PTPRG, QKI, QSER1, RAB31, RABGAP1L, RAD51B, RANBP17, RASGRP1, RASSF8, RBMX, RGS12, RGS3, RGS6, RHOBTB3, RIPOR3, RNF150, RNF24,
RPL14, RPL35A, RPN2, RPRD2, RPS19, RPS20, RPS6KA5, RPSA, RRP1B, RTN3, RTN4RL1, S100A10, S100A11, S100A14, SAP130, SASH1, SCARB1, SCD, SCUBE2, SDK1, SEMA3C, SERF2, SETBP1, SETD5, SFXN2,
SGCG, SH3BGRL, SH3BP5, SHANK2, SIPA1L1, SKA2, SLC16A7, SLC19A1, SLC25A21, SLC38A10, SLC39A11, SLC39A6, SLC9A2, SLF1, SMC4, SMIM14, SMYD3, SNRPA1, SNX24, SNX29, SNX6, SOD1, SOX4, SPATA17, SPATS2,
SPIDR, SPTSSB, SRGAP2, ST6GALNAC2, ST8SIA4, ST8SIA6, STARD13, STAT1, STIM2, STOX2, STRN3, SULF2, SUSD4, SVIL, SYBU, SYT10, SYT12, SYTL4, TAF4B, TANC2, TAPBP, TBC1D5, TBC1D8, TBCD, TCF7L1,
TCF7L2, TENM3, TET2, TEX2, TFAP2C, TFDP2, TFF3, THBS1, THSD4, TIAM1, TLK1, TM7SF2, TMBIM6, TMEM164, TMEM260, TMSB10, TMSB4X, TMTC2, TOMM20, TOP6BL, TOPBP1, TPM3, TRIM25, TRIQK, TSTD1,
TTC3, TTC7A, TUBA1B, TUBB, TUFM, TUT7, UACA, UBAC2, UBALD1, UBE4B, UBL4A, UGGT2, UTRN, UVRAG, VAV2, VEZT, VKORC1L1, VOPP1, VPS13A, VPS13B, VPS53, VSIG10, WASL, WDHD1, WDR75,
WEE1, WIPF1, WIPI2, WWC1, WWOX, XPO6, XPR1, XRCC4, ZBTB20, ZBTB7A, ZFAND6, ZFP36L2, ZMYND8, ZNF217, ZNF251, ZNF260, ZNF638, ZNF680, ZNF75D, ZNF804B, ZNRF1, ZRANB3, ZSWIM6
